Set: CPC016 A375 6H-anisomycin-10.0
Species: Homo sapiens
Database: Enrichr library LINCS L1000 Chem Pert
Set type: genes differentially expressed after treatment with a drug or compound
Resource: https://clue.io/

Up-regulated or higher (213):
CEP104, GUCA1A, ARHGAP35, NFIB, TAF4, BAP1, FRY, BRS3, GPC1, RHOV, HCFC2, EPOR, EZH2, GYPA, KIF5C, ASIC2, CASP5, CNIH3, FAM174C, PHKB, ATXN10, TAF1A, ECH1, ITGB1, NPR2,
AP2S1, FGF5, C1orf116, GLP2R, EI24, DTNA, GLRX3, NABP1, FAM149B1, APOO, EPHA3, ELAC2, ARHGAP33, BAIAP2, DLGAP4, PPIL2, ATP1A1, ATP2C1, DBH, CTNNA1, CACNG4, FMO2, ATP2B1, NOSIP, GALNT2,
ATXN2L, BAMBI, CORO1A, GCFC2, GPR107, P4HA2, LINC00597, PANX1, COPZ2, ARHGAP28, TLCD3A, DYRK2, CCND2, EMC7, HDAC6, GABRB3, TCERG1, DGKA, RNF167, HSP90B1, GPR22, DDX28, AURKA, HOXA1, INKA2,
HLF, SMC1A, CCL25, EIF1AX, UBE2C, FKBP4, CA12, COQ8B, B4GALT4, CA14, CCDC22, ANKRD10, CFH, GALNS, HNRNPAB, FZD3, PATJ, SYK, ODR4, APPBP2, DYSF, SIRT3, DGCR11, ARIH1, FSCN1,
ST6GAL1, APBA3, AK2, NOS3, CENPF, BCLAF1, FOXA2, CALM3, CRISP1, ATP2B3, SZRD1, SMNDC1, PAIP1, UGGT1, CARMIL1, ELF5, SPACA9, CD44, DGAT1, CLDN7, CD6, JPT2, GCAT, IGHM, DUSP5,
LAP3, ADAMTS7, AQP1, ANGPTL2, HIGD1B, ZC3H7B, CLN8, CAPN10, ARL6IP1, FUT3, NARS2, SOX2, ATP11A, VWA7, FGA, ZNF91, CTNNA3, PNP, MAP2K5, PRCP, GK2, DSG2, CDC40, ARHGEF3, SUB1,
RAD50, DPM2, ADCYAP1, MPIG6B, CCR9, PKP3, ELAVL1, HNF4G, C3AR1, GZMA, PRR7, AMDHD2, GGA2, PWP1, BATF, AKR1B1, CKB, CACNG5, FOXC2, GABRB2, MPC2, IVNS1ABP, REG1CP, FOSL1, CALU,
CCDC59, UGCG, ANXA4, SPEN, DICER1, MYOZ2, HAVCR1, EHD2, BCL7C, ZNF586, DKK3, THEMIS2, RASL12, EN1, C2orf42, CCKBR, ARID5B, APOE, DNAAF2, CHD8, AOC4P, PRKAG2, ATPAF2, TBXA2R, UTP14A,
EGFR, GIN1, ALDH7A1, HIGD2A, HEMK1, H2BC4, HOMER2, PGR, UBQLN2, C11orf71, PAGR1, FBL, CHI3L1

Down-regulated or lower (103):
IDS ELMO1 NOC2L RPL39L EP300 IQSEC3 SPINK2 MAPKAPK2 PRB1 ADAM17 RNMT PCLAF IGF2R PPP1R15A MELK ASB4 PPP2R5D EGFR DNMT1 DOCK6 CNTNAP1 HILPDA AKAP9 LGI1 CHKA
CASP3 CRISP3 OR10J1 CSF2RA CETP ARAP2 GTPBP10 LOC1720 ANKRD12 CDHR1 APAF1 GTF3A CUL9 CST1 FAM182B GTPBP4 TRPV6 H2BC8 NAV2 PSG3 CEP97 RETREG2 IDUA DIAPH1 ALOX5
CYP2C9 CENPC RECK APOA1 JMJD7 MVB12B TADA3 CLN3 GMFB AGPAT2 ATP2A3 ERG28 ALDOA DSP IL6 CASKIN2 TMEM258 ELK4 FRMPD4 GTF2A1 GABBR1 EML3 GTF2IRD1 BHLHE40 LIG3
JMJD6 FH PPID LAG3 CRK ATP6V0A2 SFRP1 ATP5MG DMAC2L RFX5 PUM2 CNOT4 CHD3 GFI1B CRY2 EPOR RPAP1 KRT5 ADCY9 NGRN OGT DAXX CREB1 BRD3OS CD81
METTL4 CRYBB1 AAGAB
